ZNF474
Homo sapiens, CM4AI KOLF21J CRISPRi Gene Perturbation Atlas, Harmonizome

Up-regulated genes (190):
IRX4, TRPM8, ABCC3, STMND1, OR6A2, MORC1, PF4V1, IQCJ, LY6H, MISFA, IGFL3, TDRD9, GRM6, CHST15, TMEM217, GREP1, LANCL3, MAP7D2, RPS12, C3orf80, ZNF789, MUCL3, CASQ2, HBA2, TRPV2,
BPIFB3, GUCY2D, EEF1A1, ZNF593OS, FETUB, KCNH3, RPSA, ARMCX5-GPRASP2, NYX, ADAMTSL5, RPS29, GCSAML, PCDHAC1, RBM44, RPP38, RALA, PRR4, RLF, SULT1B1, LYPLA1, LDLR, SPATA31C2, GBX2, SMIM38, FAM81B,
SLC9C2, LY6K, NFILZ, SLC39A13, ERICH6, KLF1, RFX6, ABCA9, RDH16, CDH10, TBX20, CPLX4, PTGS2, OC90, GLRA3, TAT, LIAS, RBM24, PCDHB11, SLC40A1, IL17B, HAO1, PENK, DYNAP, COX5B,
PDE4B, FAM177B, ABCB11, GOLGA6L4, TSPAN1, RASAL3, MAP1LC3C, AMPD1, POU3F2, PDE1B, PNMA8B, OR5B2, AKNAD1, FOXD1, HTR4, COX7A1, NR1I2, OAZ3, FOXP3, FAM186B, HTD2, ILDR2, LOC124906892, PERM1, CLMN,
FAM167B, FBP1, DSG3, KCNAB1, CABP7, TAF7, ZNF541, ACTL10, MTMR11, COX6A2, ANXA8, SMIM45, CRHBP, GOLGA8K, MGAT4D, ATOH7, C10orf53, DGKE, DMBT1, FDFT1, HS3ST6, TAF9B, PTGER3, SCIN, CAPN9,
KREMEN2, FPR3, CFL1, TNNC1, OR2AT4, ZPLD1, BPIFB1, LRRC3, IGFL2, KRT15, ZCCHC3, GAGE10, IL33, FRG2C, SLC6A1, CXCL16, PLAAT4, DHX36, TNFRSF1A, TRIM50, SLC22A10, NDUFS4, CREB3L3, LRRTM2, MRPS12,
TLE7, CCER2, GATA1, ADAM7, ZNF391, SMARCD2, MUC15, PRSS41, CSF1R, RPL27A, MIA, DDN, SLC35G5, SRP72, HRH1, ANXA13, PRR5, PRDM16, NWD2, DCST1, MT1G, IL40, SHE, GCGR, RD3,
EIF4E1B, HK3, TRDN, PCDHA11, DMRT1, A1CF, PRSS22, HYAL4, UNC45B, MINDY4B, SLC38A3, GLUD2, AQP7, FAM151A, TRIM34
